# ARPC5

Organism: Homo sapiens
Source: Harmonizome dataset CM4AI KOLF21J CRISPRi Gene Perturbation Atlas
Set type: gene perturbation
Association: gene-gene perturbation associations by differential expression of gene A following perturbation of gene B
Measurement: gene expression by RNA-seq

actin related protein 2/3 complex, subunit 5, 16kDa. This gene encodes one of seven subunits of the human Arp2/3 protein complex. The Arp2/3 protein complex has been implicated in the control of actin polymerization in cells and has been conserved through evolution. The exact role of the protein encoded by this gene, the p16 subunit, has yet to be determined. Alternatively spliced transcript variants encoding different isoforms have been observed for this gene. [provided by RefSeq, Jul 2012] (NCBI Entrez Gene Database, 10092)

Increased expression (242):
HRH4, PGBDF, CASP4, SIRPB1, OR2AG1, CCL5, PAX6, PLCH2, SULT1A4, TAL2, MYOM2, HORMAD2, TNNI2, PCDHB9, LAPTM5, IL4I1, ZNF285, COL20A1, LURAP1L, PDE6A, RASL10A, ASB15, SPINK7, TMEM176B, TRIM74,
TCAF2, ARHGEF15, MPP4, RNF39, C12orf42, NWD1, FAM9B, SLC10A6, OR6J1, KRTAP5-7, NR2F2, DSPP, CSNK2A3, OR2B11, SPHK1, RFPL2, POSTN, RGPD3, SLC28A3, ZNF324B, MEIKIN, MAGED4, LONRF3, NPIPA7, CPLX3,
ALDH1A2, CFHR3, ACKR5, H2BC3, CLXN, EOLA1, PLAAT4, ALPG, STYXL2, CAPN9, PNLIPRP1, MGAT4D, TBC1D3L, CHCT1, CCNP, TEX55, AGA-DT, NOTCH2NLB, DEFB109B, PRRT1B, PNMA8C, SRARP, RHEX, MYMK, LY6L,
EZHIP, SLC2A2, MUSTN1, TMPRSS6, C3orf80, DAO, CCR6, VSX2, ACTL8, IZUMO4, TBX21, ZNF98, MS4A6E, HNF4A, PTP4A1, MSX1, SCRT1, PROX2, ADRB1, IMPG2, HTR3E, CSAG3, LRRC71, FAM131C, CCR7,
CDK5R2, BHLHA9, SRL, AGXT2, SLC6A17, TMEM204, C11orf16, SPINK9, C16orf78, CLEC4C, FIBIN, PCDHGA4, SERPINA5, ISL2, CAMK2A, KLF2, TMEM132E, GNA15, CLIC5, OXGR1, LCNL1, CERKL, HSD17B13, RSPH10B2, KLHL1,
RTBDN, GRIN3B, KLK14, AKR7A3, LGALS12, POU4F3, GPR142, OTP, ETV3L, TTC24, C22orf31, SLC36A2, LRRC24, GPR61, SDS, KLK6, LENEP, DMRTA2, IGSF6, ANKRD55, GFRAL, PRSS38, NR5A1, IP6K3, PNLIP,
GSDMA, APOH, WDFY4, OR13A1, LANCL3, APOL5, TMIGD3, HEPACAM, ARGFX, CFB, FITM1, CLCNKB, POTEF, SLC8A3, TRPM1, FUT6, LAMP3, KIF19, ASCL2, C9orf57, ACADL, PHOSPHO1, GPR50, OR6B1, NPC1L1,
ANKRD62, CALML5, PRSS57, SLC46A1, CNDP1, PRDM6, GABRQ, RIOX1, ARMC8, SFMBT1, CNTNAP4, BCAP31, XAB2, UTP3, SERF1B, EMC8, MGAT1, ZNF283, RRAGD, ENPP5, BTN2A1, ETV7, ELOVL1, SHROOM3, H3C2,
MFSD1, TMPRSS7, MYH7B, GRIN3A, ACOX2, CCDC152, IFI16, FDXACB1, DNAH1, IRX3, FOXP2, NPTX2, TFAP4, DGKB, UMPS, GANAB, COL9A3, GABRR1, PANK4, CIT, ZNF219, DIAPH2, HNRNPC, SEPHS2, ENTPD6,
TTC39C, MSN, DSEL, ACAD9, SLC17A5, XDH, SF3B1, TAFAZZIN, TPTE2, NDC80, TSPAN9, C1orf35, CEPT1, CHST11, ASCC1, PICK1, UEVLD

Decreased expression (103):
- EFEMP2 (EGF-like fibulin extracellular matrix protein 2)
- SLC35D3 (solute carrier family 35 member D3)
- ZMYND15 (zinc finger MYND-type containing 15)
- NACA2 (nascent polypeptide associated complex subunit alpha 2)
- TMEM132D (transmembrane protein 132D)
- C1QTNF7 (C1q and TNF related 7)
- VCX3B (variable charge X-linked 3B)
- S100A14 (S100 calcium binding protein A14)
- ARPC5 (actin related protein 2/3 complex subunit 5)
- KLK1 (kallikrein 1)
- CRYAB (crystallin alpha B)
- EBI3 (Epstein-Barr virus induced 3)
- FRMPD1 (FERM and PDZ domain containing 1)
- WNK4 (WNK lysine deficient protein kinase 4)
- GUCY2D (guanylate cyclase 2D, retinal)
- FAM156A (family with sequence similarity 156 member A)
- NOXO1 (NADPH oxidase organizer 1)
- PCDHB4 (protocadherin beta 4)
- CHADL (chondroadherin like)
- ARMC12 (armadillo repeat containing 12)
- TMPRSS4 (transmembrane serine protease 4)
- MATCAP2 (microtubule associated tyrosine carboxypeptidase 2)
- EFCC1 (EF-hand and coiled-coil domain containing 1)
- GFY (golgi associated olfactory signaling regulator)
- TSPAN16 (tetraspanin 16)
- JAML (junction adhesion molecule like)
- LOC124906010 (uncharacterized LOC124906010)
- RAB3GAP2 (RAB3 GTPase activating non-catalytic protein subunit 2)
- OTOF (otoferlin)
- ODAD1 (outer dynein arm docking complex subunit 1)
- HSD17B1 (hydroxysteroid 17-beta dehydrogenase 1)
- YIPF7 (Yip1 domain family member 7)
- TNS1-AS1 (TNS1 antisense RNA 1)
- IL11 (interleukin 11)
- MAPT (microtubule associated protein tau)
- DUSP28 (dual specificity phosphatase 28)
- GTF2A1L (general transcription factor IIA subunit 1 like)
- CHST4 (carbohydrate sulfotransferase 4)
- ANO8 (anoctamin 8)
- C8orf76 (chromosome 8 open reading frame 76)
- ASPNAT (aspartate N-acetyltransferase)
- C10orf88 (chromosome 10 open reading frame 88)
- CPT1C (carnitine palmitoyltransferase 1C)
- ABCG2 (ATP binding cassette subfamily G member 2 (JR blood group))
- UBB (ubiquitin B)
- CNIH3 (cornichon family AMPA receptor auxiliary protein 3)
- ATP5MC3 (ATP synthase membrane subunit c locus 3)
- GALNT11 (polypeptide N-acetylgalactosaminyltransferase 11)
- ADAMTS20 (ADAM metallopeptidase with thrombospondin type 1 motif 20)
- NSUN2 (NOP2/Sun RNA methyltransferase 2)
- TMEM253 (transmembrane protein 253)
- GPR171 (G protein-coupled receptor 171)
- AFG1L (AFG1 like ATPase)
- TAF1B (TATA-box binding protein associated factor, RNA polymerase I subunit B)
- MED26 (mediator complex subunit 26)
- SUMO4 (small ubiquitin like modifier 4)
- NUF2 (NUF2 component of NDC80 kinetochore complex)
- SEZ6 (seizure related 6 homolog)
- PNKD (PNKD metallo-beta-lactamase domain containing)
- CCDC33 (coiled-coil domain containing 33)
- ACP1 (acid phosphatase 1)
- GALK2 (galactokinase 2)
- SOX4 (SRY-box transcription factor 4)
- TBC1D13 (TBC1 domain family member 13)
- SBK1 (SH3 domain binding kinase 1)
- ZSWIM9 (zinc finger SWIM-type containing 9)
- SERP2 (stress associated endoplasmic reticulum protein family member 2)
- CDHR4 (cadherin related family member 4)
- FAM161A (FAM161 centrosomal protein A)
- TMEM63A (transmembrane protein 63A)
- RGP1 (RGP1 partner of RAB6A GEF complex)
- TFEB (transcription factor EB)
- RIBC1 (RIB43A domain with coiled-coils 1)
- ZNF442 (zinc finger protein 442)
- VWC2 (von Willebrand factor C domain containing 2)
- HPGD (15-hydroxyprostaglandin dehydrogenase)
- TMEM106C (transmembrane protein 106C)
- PSMB9 (proteasome 20S subunit beta 9)
- NAT10 (N-acetyltransferase 10)
- ZNF440 (zinc finger protein 440)
- KTN1 (kinectin 1)
- KCNS3 (potassium voltage-gated channel modifier subfamily S member 3)
- PPIC (peptidylprolyl isomerase C)
- NSA2 (NSA2 ribosome biogenesis factor)
- RPN2 (ribophorin II)
- DNM1L (dynamin 1L)
- INTS11 (integrator complex subunit 11)
- MTX1 (metaxin 1)
- TNFRSF12A (TNF receptor superfamily member 12A)
- FAM184B (family with sequence similarity 184 member B)
- CCNF (cyclin F)
- PABPC1 (poly(A) binding protein cytoplasmic 1)
- MMP9 (matrix metallopeptidase 9)
- PISD (phosphatidylserine decarboxylase)
- TRIM21 (tripartite motif containing 21)
- SPAG7 (sperm associated antigen 7)
- PSMA5 (proteasome 20S subunit alpha 5)
- BEGAIN (brain enriched guanylate kinase associated)
- WBP11 (WW domain binding protein 11)
- NUDT19 (nudix hydrolase 19)
- AKAP7 (A-kinase anchoring protein 7)
- GM2A (ganglioside GM2 activator)
- USP36 (ubiquitin specific peptidase 36)
